Set: Glycyrrhizic acid_J82
Species: Homo sapiens
Database: Harmonizome dataset Tahoe Therapeutics Tahoe 100M Perturbation Atlas
Description: Glycyrrhizic acid perturbation in J82 cell line (Tahoe Therapeutics)
Set type: drug perturbation
Association: gene-drug perturbation associations by differential expression of gene following drug perturbation
Measurement: gene expression by RNA-seq

Increased expression (100):
SERPINE1, FTH1, GAPDH, ATP13A3, FLNB, TRIO, PODXL, PGK1, CCNL1, EEF1G, FN1, TUBB, PDIA3, PKM, FLNA, SEC61A1, NALF1, COL5A1, EXT1, L1CAM, UBR4, LDHA, ANKRD10, GANAB, FNDC3B,
ITGA3, ABCA1, NUP58, SOD2, B4GALT5, NUP153, PALM2AKAP2, TGFB2, SLC12A8, CCBE1, ZEB2, OSMR, KRT8, UAP1, LOX, NFKBIZ, LOC112694756, P4HB, ICAM1, TMEM178B, YWHAG, TSC22D2, GLIS3, CTSD, KRT7,
NUP98, ARID1A, TMEM41B, ARGLU1, LENG8, SLCO4A1, OLR1, YTHDF3, BHLHE40, ATXN2L, SLC16A3, IGFBP3, POTEF, POSTN, PFN1, ZNF207, CNOT1, NAMPT, LAMP1, VGLL3, FAT1, GATA2, SLC2A1, DENND5A, KDM6A,
KLF7, EGFR, XPO6, USP36, RPL23, SF1, SNX4, TENT4A, CALR, COG5, EPG5, MCM7, PHLDB2, FGFR1, ITPR3, BSG, ERGIC1, TRPC4, SMAD3, IFITM3, TMEM248, CLIC1, ZMIZ1, PLPP3, NPPB

Decreased expression (100):
- FTL (ferritin light chain)
- PLOD2 (procollagen-lysine,2-oxoglutarate 5-dioxygenase 2)
- HSP90B1 (heat shock protein 90 beta family member 1)
- TXNRD1 (thioredoxin reductase 1)
- ASPH (aspartate beta-hydroxylase)
- AKAP12 (A-kinase anchoring protein 12)
- NPM1 (nucleophosmin 1)
- CANX (calnexin)
- SET (SET nuclear proto-oncogene)
- HSP90AB1 (heat shock protein 90 alpha family class B member 1)
- KTN1 (kinectin 1)
- GBE1 (1,4-alpha-glucan branching enzyme 1)
- CENPF (centromere protein F)
- GOLGB1 (golgin B1)
- CALM2 (calmodulin 2)
- DST (dystonin)
- ITGB1 (integrin subunit beta 1)
- MAP4 (microtubule associated protein 4)
- ZNF432 (zinc finger protein 432)
- DLG1 (discs large MAGUK scaffold protein 1)
- PTMA (prothymosin alpha)
- TPM3 (tropomyosin 3)
- NDRG1 (N-myc downstream regulated 1)
- KPNB1 (karyopherin subunit beta 1)
- MAP1B (microtubule associated protein 1B)
- NIPBL (NIPBL cohesin loading factor)
- TPX2 (TPX2 microtubule nucleation factor)
- TPT1 (tumor protein, translationally-controlled 1)
- TOP2A (DNA topoisomerase II alpha)
- ETS1 (ETS proto-oncogene 1, transcription factor)
- ASH1L (ASH1 like histone lysine methyltransferase)
- NUCKS1 (nuclear casein kinase and cyclin dependent kinase substrate 1)
- AHNAK (AHNAK nucleoprotein)
- TAF15 (TATA-box binding protein associated factor 15)
- UACA (uveal autoantigen with coiled-coil domains and ankyrin repeats)
- ARL6IP1 (ARL6 interacting reticulophagy regulator 1)
- STK4 (serine/threonine kinase 4)
- SF3B2 (splicing factor 3b subunit 2)
- ASPM (assembly factor for spindle microtubules)
- RAI14 (retinoic acid induced 14)
- RPS6 (ribosomal protein S6)
- TMF1 (TATA element modulatory factor 1)
- NAP1L1 (nucleosome assembly protein 1 like 1)
- ATXN1 (ataxin 1)
- TMSB4X (thymosin beta 4 X-linked)
- BOD1L1 (biorientation of chromosomes in cell division 1 like 1)
- SMYD3 (SET and MYND domain containing 3)
- IQGAP1 (IQ motif containing GTPase activating protein 1)
- PRRC2C (proline rich coiled-coil 2C)
- DNAJA1 (DnaJ heat shock protein family (Hsp40) member A1)
- YBX1 (Y-box binding protein 1)
- B2M (beta-2-microglobulin)
- HNRNPH1 (heterogeneous nuclear ribonucleoprotein H1)
- STAU1 (staufen double-stranded RNA binding protein 1)
- HNRNPU (heterogeneous nuclear ribonucleoprotein U)
- NASP (nuclear autoantigenic sperm protein)
- H1-4 (H1.4 linker histone, cluster member)
- BBX (BBX high mobility group box domain containing)
- PPME1 (protein phosphatase methylesterase 1)
- RIOK3 (RIO kinase 3)
- RRBP1 (ribosome binding protein 1)
- P4HA1 (prolyl 4-hydroxylase subunit alpha 1)
- HSPA9 (heat shock protein family A (Hsp70) member 9)
- KDM2A (lysine demethylase 2A)
- MKI67 (marker of proliferation Ki-67)
- RPS2 (ribosomal protein S2)
- CUL4B (cullin 4B)
- SQSTM1 (sequestosome 1)
- STAT1 (signal transducer and activator of transcription 1)
- GNAQ (G protein subunit alpha q)
- PRKDC (protein kinase, DNA-activated, catalytic subunit)
- PARP14 (poly(ADP-ribose) polymerase family member 14)
- PACS1 (phosphofurin acidic cluster sorting protein 1)
- SYNE2 (spectrin repeat containing nuclear envelope protein 2)
- YWHAZ (tyrosine 3-monooxygenase/tryptophan 5-monooxygenase activation protein zeta)
- ATAD2 (ATPase family AAA domain containing 2)
- EEA1 (early endosome antigen 1)
- NSD3 (nuclear receptor binding SET domain protein 3)
- DEK (DEK proto-oncogene)
- SUPT16H (SPT16 homolog, facilitates chromatin remodeling subunit)
- MARCKS (myristoylated alanine rich protein kinase C substrate)
- TMSB10 (thymosin beta 10)
- CD44 (CD44 molecule (IN blood group))
- SSR1 (signal sequence receptor subunit 1)
- HNRNPR (heterogeneous nuclear ribonucleoprotein R)
- COPB1 (coat protein complex I subunit beta 1)
- UBR5 (ubiquitin protein ligase E3 component n-recognin 5)
- PPIG (peptidylprolyl isomerase G)
- OPTN (optineurin)
- CKAP5 (cytoskeleton associated protein 5)
- LRMDA (leucine rich melanocyte differentiation associated)
- CALM1 (calmodulin 1)
- GOLGA4 (golgin A4)
- LMNA (lamin A/C)
- MSN (moesin)
- NSD1 (nuclear receptor binding SET domain protein 1)
- SEPTIN9 (septin 9)
- HSPD1 (heat shock protein family D (Hsp60) member 1)
- AKAP9 (A-kinase anchoring protein 9)
- HMGB2 (high mobility group box 2)
